Organism: Homo sapiens
Source: Enrichr library LINCS L1000 Chem Pert
Set type: genes differentially expressed after treatment with a drug or compound
Resource: https://clue.io/

Up-regulated or higher (48):
ABCC5, ADM, ALDOC, AMDHD2, AQP3, ASAH1, ATP2B1, CDH1, CPA3, CTSB, DNAJA3, FST, GK, GPNMB, GREM1, GRN, HMOX1, IFI44L, IFIT1, IFIT3, IL6R, LDOC1, MEIS2, MFAP5, MX2,
N4BP2L1, NR3C1, P4HTM, PEBP1, PLIN2, PLPP3, PSAP, PTP4A1, RAP1GAP, RNF128, RRAGD, RSAD2, RUNX1, SATB1, SFN, TNS3, TP63, TPP1, TRIM29, TSKU, VAT1, VDAC1, ZNF91

Down-regulated or lower (43):
CRIP1, LGALS1, OLFM1, PRC1, TAGLN2, CCNA2, POSTN, NR2F2, PFKFB3, TPPP3, PBK, GNG11, EFEMP1, TFPI2, PLK1, NES, TGFB2, KIF20A, IGFBP7, DLGAP5, NEK2, CCND2, ADRB2, CCN2, CEP55,
PCBD1, DPYSL2, UBE2S, CFH, MAGEA3, KIF14, MGP, CRIP2, RELN, THBS1, TGFBI, ARHGAP29, MT1E, GTPBP8, SERPINE1, HMGCS1, BCHE, ANP32E

Gene set: LJP006 A549 24H-canertinib-10
